SARS-BatSRBD_48Hour_23935999_GSE47961
Homo sapiens, Harmonizome dataset GEO Signatures of Differentially Expressed Genes for Viral Infections

Study: GSE47961
Link: http://www.ncbi.nlm.nih.gov/geo/query/acc.cgi?acc=GSE47961
Set type: virus perturbation
Association: gene-virus associations by differential expression of gene following viral infection
Measurement: gene expression by microarray

Increased expression (300):
STAT1, EGR1, CD55, HES1, FOS, OASL, PHF11, IFIT2, EIF1, HSCB, BEND3, ZNF480, ZFP36, DUSP1, ID1, MX2, PIM3, LOC100507217, AKAP17A, IFIT3, OAS3, IRX3, EIF2AK2, IER2, TSPAN31,
HNRNPD, TTC32, USP46-DT, ZNF329, RHOQ, RAD23B, OAS1, DCUN1D5, ZNF200, TAOK3, IDH1-AS1, BST1, TRAPPC4, GADD45B, DIMT1, SLC26A11, DTWD2, RNF114, ERBB2, IFI44, HNMT, SP110, LOC389705, TERF1, EXOSC7,
HIRA, AP1AR, LLPH, CBR1, GDPD1, ING1, PEX13, PROSER1, MANSC1, TOR1B, USP18, ARRB2, PSMA3-AS1, PTPN12, GGNBP2, BTG2, EEIG1, RAB27A, MTDH, FMR1, SRA1, CEBPD, STX16, HDHD5, TRIM22,
TFAP2C, CNNM4, FOSB, PLPP5, RNF139, DDX60, NOD2, ELAVL1, LAMP3, HINT1, CWC27, UQCC6, LYSMD1, SNRPF, FEM1B, FLVCR1, ADAM10, CHURC1, RNF39, MARCHF5, NXT1, DAZAP1, PYM1, BCL10, FXYD3,
CMC1, RP9P, IMP3, PNPLA8, IFI44L, C6orf62, CLIP4, IFITM1, ST7-AS1, MAP3K20, UFM1, IFIT5, MYOM2, IFIT1, IER3, RAB5A, DDX60L, XAF1, MAGT1, CXCL2, PURB, PPIL4, MPHOSPH6, HAUS6, RNASE6,
ANKRD30BP2, TSHZ3, RCCD1, TMEM187, SCD5, RIOX1, MRPL16, NKAPD1, LOC100288911, CCDC59, PPP6C, ZNF284, ZMIZ1, DMAC2L, EMC4, PCDH17, H3-5, ZFX, ELOVL5, CCDC174, GABPA, IFITM3, CLHC1, RTP4, ZNF217,
DUSP5, ZNF764, TTTY15, GATA6, METTL23, RELL1, VMA12, ANP32E, CLTRN, SLC25A51P1, NAA38, DHFR, LOC100506544, CEP72, KRT10, RAD21, POFUT4, BCLAF3, KIN, TBL2, ATF3, SLC11A2, DHX58, METTL5, ITM2C,
PLEKHS1, MX1, SLC1A1, ABCB10, PPP1R12A, LMBR1, CFAP410, ATF1, RRS1, FAM241A, ATE1, C9orf40, NSUN6, SMIM3, HCAR3, WAC, CASP5, GLUL, NAPG, FBXO46, ITGAE, PXK, ASH1L-AS1, FYB2, LSM6,
NET1, MAP3K5, ARHGEF10L, C17orf58, TXLNG, ARL2BP, NOPCHAP1, RIGI, BTN2A2, PDCD6, DRC8, ISG20, METTL21A, TMEM87B, CFL2, C1orf52, VMP1, CYB5B, OSTF1, IFI27, PEX14, LOC100289098, HDAC7, CTNNBIP1, UBXN7,
R3HDM1, KDELR2, ITPK1, CYRIB, TBC1D13, PEX11A, SLIT1, IMMP2L, GNB1L, ERICH1, PARP11, LINGO1, COA4, AUTS2, NECAB3, MSRA, CCDC9B, LOC100049716, BCL2L14, COPG2, SAMTOR, RBFA, SH3BGR, TNFSF12, TULP4,
CERT1, KIAA1143, FBXW7, FOLH1, ETV7, TMEM184C, ANKRD13A, ME3, OAS2, IRX2, C15orf61, FKBP2, MID2, SNAPC5, HLA-DMB, MIMS1, C16orf95, H3-3A, IRF2BP2, KRTCAP3, ELAC1, RPS19, UTP11, MLKL, LOC100131053,
ABHD3, PPM1D, NMI, ZNF606, WAPL, RASSF10, ATG10, CPEB4, COX7C, CEP85L, PPP4R3B, ABCD3, CCNL2, PSMD12, AKIP1, MRPL53, CARD16, YY1, TOB1, MBNL2, MIER1, C11orf52, LOC650293, PABIR3, HMOX1

Decreased expression (300):
GABARAP, RNF5, WDR45, SNX11, METTL9, TTLL5, PPIA, SMARCD2, VPS72, ARPP19, ASB14, CD320, MRPL11, STX3, RPL32P3, C5orf22, ITFG1, SLC12A6, C19orf48P, PSMD11, TMOD3, REEP6, IFNGR2, GBA1LP, TSPAN15,
PAX8, NME2, GLB1, AP2B1, CACUL1, HMOX2, LAPTM4B, GPR108, TIMM50, FBXO7, HDAC11, NTAN1, FAF2, VKORC1, GMEB2, LRP10, EXOSC10, PITPNB, DCTN3, HNRNPK, ADIPOR1, EPHX4, BUD31, ZBED8L, CHD1L,
BCAP31, MIEN1, TMUB2, KLHL21, CALU, RAB1B, UQCRC1, GSTM1, MID1, DPP7, ZMAT5, ZNF3, MARK2, NFX1, MLF2, CXCR2, TMEM53, DTX3, TTC38, ST6GALNAC4, TSR1, RAPGEF1, ZFTA, PERP, NF1,
COPS9, PDZD8, PPP4C, IARS1, ARL16, RAB5B, SYT8, PEX16, BBLN, ARIH1, WDR11, AHR, HSPA8, UBE2MP1, LGALS9, COQ6, BNIP3L, NBAS, NCSTN, CTSD, TIMM23, VIPAS39, POLRMT, RALY, NDUFB7,
EIF5B, FRK, CDK5, CCDC86, CARS1, FTL, SIX4, PSMD1, ENO1, HADHA, GNG12, LRBA, SYVN1, TPBG, NRDC, TMEM138, BTBD3, CROCC, MCRS1, GTF2E2, PDZD11, BPIFB1, MICOS13, TCTN1, NDUFB11,
CHST15, NUTF2, TM9SF2, INO80D, TRIP12, STOX2, EFNA4, KXD1, ZNF875, SPINT2, PRKDC, RAB40AL, POLR2J, OST4, KPNA6, PTPA, ATP6V0B, CCDC127, STAU1, RHOA, REX1BD, ZNF337, ZNF326, NONO, MRPL37,
ERCC1, TMEM39B, KIAA0753, SNRPA, PPP3CB, GSTK1, EMB, NEDD8, MAPKAPK2, CES2, NRAS, PCGF1, BAAT, SEC31A, PELI1, FIG4, GAPDH, DDX24, CAPG, NUDT14, ANAPC5, ARHGDIB, TPRG1L, SRRD, TSPO,
SLC37A4, MKNK1, ALDH1B1, CARD11, TP53I3, SCRN1, SLC15A4, ZNF410, FDFT1, SRPK3, CNOT4, DSTN, TMX2, MAP1LC3B, VTI1B, ZNF436-AS1, ABHD4, NAT1, ELMOD3, HDGFL3, SH3GL1, LMAN2L, ZNF622, ENDOG, NUP155,
PLAGL1, CLOCK, PANK3, WBP1L, CYFIP1, STUB1, RAB5C, CKAP5, VPS35L, BTBD2, MAPK10, EXOC6B, EDARADD, PSME3, YIPF1, CALM1, ACO2, ATP1A4, PPHLN1, TSLIG3A, ARK2N, GET3, ELOVL1, TMEM147, PRKAB2,
STYXL1, AP1G1, SMYD5, CELF2, VPS8, UBE2F, CIAPIN1, SLC41A1, MRPL54, UBE2Q1, TOMM40L, PSMC4, CDS1, SMARCAL1, TMEM131, USP30, AKR7A2P1, BABAM1, USP15, SEC22C, CIAO3, ATIC, MLXIP, GPR75, SESN3,
VCL, ARF3, LOC389831, FAM120B, MTHFD1, MYBL2, PI3, FAM3C, MRPL12, GNAS, ZNF664, PAXX, YPEL5, DNAH7, GSTT1, PCM1, MAPKAP1, CORO1C, DPY19L1, BECN1, ERBIN, AAR2, MEA1, TIAL1, MICU1,
METTL26, HNRNPUL1, CTDNEP1, PSEN1, MPV17, ENTPD3, NTSR2, NSMCE1, AGK, COPE, AKT1S1, MARK3, TPI1, M6PR, PMPCA, RARG, TSLIG3C, SLC30A7, MOGS, DNM2, VPS28, CHMP1A, EFHB, NSUN7, VPS35
